RNF38
Homo sapiens, CM4AI KOLF21J CRISPRi Gene Perturbation Atlas, Harmonizome

Up-regulated genes (270):
ABCA13, ABCG5, ABRA, ACO2, ACSM4, ACTL10, ACTL8, ADAM7, AGO2, AIMP1, AIPL1, ALDH3A1, AMER3, ANKRD61, ANKRD7, ANXA6, AQP3, ARHGAP36, ARRDC4, ASCL5, ASF1A, ATF6B, ATP1A4, AZI2, B3GNT3,
B3GNT8, BARX1, BFSP1, BGN, BLK, BMP8B, BRINP3, BSG, C11orf97, C21orf140, C6orf118, C8orf74, CAMK2A, CAMSAP3, CARD10, CCDC148, CCDC91, CD48, CD8A, CDC6, CEP95, CERKL, CFAP141, CHST1, CLEC4A,
CLIC3, CNGA4, CNTFR, COX7A2, CREB3, CREB3L3, CSTL1, CTXN2, CUTC, CX3CR1, CYP2C19, CYP4F12, DCAF10, DDI2, DET1, DHODH, DIRAS2, DMPK, DNAAF1, DNAAF6, DNAJC25, DPRX, DRC1, DRD3, DRICH1,
DUXB, EBF3, EFCAB9, EGR2, EMC8, ENOX1, EQTN, EVPL, F11R, FADS6, FBP2, FBRSL1, FCHSD2, FCRL5, FGF4, FGF9, FUNDC2, GALR3, GFY, GH2, GIPC3, GNG13, GOLGA8R, GPR21, GPR83,
GPRC6A, GUCY2F, H1-6, HEBP1, HEPN1, HHIPL2, HKDC1, HLA-DMB, HLA-DQB1, HMGCS2, HNF1B, HSPA1L, IL19, IMPG2, ITGA8, JAG1, KBTBD13, KCNA2, KCNMB1, KCNT2, KDM4D, KLK4, KRT17, KRT6A, LAMB4,
LANCL3, LOC107986837, LOC124900192, LOC124902436, LONP2, LRRC24, LRRC46, LST1, LY9, LYPD6B, MAFA, MB, METTL6, MMP16, MMP28, MORN3, MROH5, MRPL9, MRPS18B, MTMR1, MUCL3, MYC, MYL3, NHLRC1, NKX6-2,
NOTCH2, NPAP1, NPIPA2, NPIPB7, NR1I3, NSUN7, NT5DC4, OC90, ODAD1, OPRK1, OR52I2, OSBPL8, OVOL1, P2RY6, PABPC1L2A, PAGE4, PAX6, PBOV1, PCDHB10, PCDHB11, PCDHB9, PCDHGB3, PDCD1, PDIA2, PF4V1,
PHIP, PIGU, PINK1, PLEK2, POU4F3, PPT1, PRB4, PRDM16, PRR22, PRR4, PRRT1B, PRSS55, PTPRH, QRFP, RAPGEF3, RAPH1, RASL11A, RFPL2, RHCG, RHPN1, RIMS2, RIN1, RNF128, RNF17, RNFT1,
RPAP3, RPS5, RREB1, RTN4RL1, S100A14, SCN10A, SCPEP1, SFTPB, SH2D7, SHISA8, SHOX, SIGLEC7, SIX1, SIX2, SLC12A3, SLC22A9, SLC2A7, SMAD9, SMIM31, SNRPB2, SPATA46, SPINT4, SPMIP6, SSTR3, STX6,
SYCP3, SYNPO, TAF4B, TCEAL2, TEKT2, TERT, TGIF1, TIMELESS, TLCD3B, TM4SF20, TMEM132D, TMEM271, TMPPE, TMPRSS15, TNFRSF6B, TNFSF15, TNR, TRIM46, TRPC7, TUBA3D, TXLNA, UBC, UBE2U, UGT2B17, USF2,
UTS2R, VAV3, VPREB3, WDR36, WDR64, ZBTB16, ZBTB49, ZC2HC1B, ZFHX3, ZMYND19, ZNF324B, ZNF345, ZNF524, ZNF541, ZNF585A, ZNF750, ZNF831, ZNF98, ZNG1A, ZP1
